Set: HIV - Human immunodeficiency virus infection C0019693 human GSE2504 sample 157
Species: Homo sapiens
Database: Enrichr library Disease Perturbations from GEO
Study: GSE2504
Set type: genes differentially expressed in disease samples or models against controls
Resource: http://www.ncbi.nlm.nih.gov/geo/

Up-regulated or higher (396):
PSMB8, UBE2I, CBX1, ZDHHC4, PSMD4, NDUFV1, LEF1, PRIM1, SLC25A6, BLMH, TAF10, PRPF40A, PPP1R14B, UTP6, MRTO4, CLIC1, COPS3, PPIH, SNHG32, TSG101, CEBPB, MCM7, MRPS7, RPS5, IARS1,
DDX50, SRSF1, PPP1CA, PRMT1, TMEM106C, RPF1, XPOT, SINHCAF, TOMM7, PGK1, GPI, PFDN2, NDUFS6, VIM, PSMB7, CKS1B, COXFA4, UXT, LCP1, TM9SF2, TOMM22, RARS1, SRM, RPL21, UBC,
POLB, TMBIM6, RPL24, RPS14P3, IL2RG, GDI2, RHOA, CTNNBL1, ICAM2, MRPL42, RFX5, RPLP2, HP1BP3, DPF2, VDAC2, CERS2, ELOB, EIF3G, GSTP1, PRPF6, PMPCB, MAGED1, HNRNPR, BZW2, GABARAP,
GSTO1, SNRPD3, ATP5PD, DHX16, PKM, PUF60, RPS16, IDI1, GATAD2A, ATXN10, ARHGAP15, BAP1, RAN, CXCR4, STRA13, IMPDH2, RPL26L1, UFD1, SNRNP25, RBX1, CDC123, RIOK2, EEF1D, FAF1, NSA2,
TXNL4A, PRMT5, ATP6V1E1, SCD, MTHFD2, HNRNPF, ATP6AP1, VPS35, TUFM, TMSB10, RBM14, GARS1, CHI3L2, LSS, ATP1A1, RPL12, PCNA, SEC31B, NUTF2, SLC27A5, GMPS, RPL8, EIF3L, IFRD2, SLC7A5,
CCDC92, UBE2M, PTPN7, IGFBP2, PSMD2, FDPS, NOP53, NONO, COX6A1, SLC25A3, ACLY, NOL9, PSMB6, ACAT2, CLPP, CTDNEP1, PPAN, RBM4, RPS3, PSMB1, RPL34, UBE2Q1, SF3A1, LPXN, CD2,
DDX1, DDX47, UQCRC1, PSMC3, NDUFB11, PSAT1, LCK, IMMT, DDOST, LSM3, DNAJC2, DDA1, CORO1A, SRSF3, RPL36A, UBA1, SF3B2, CDK5RAP3, ZNHIT3, RPA3, PCCB, IDH3B, NDUFB1, ACP1, SATB1,
DGUOK, PPA1, ITGAE, PPP1R8, ECHS1, MYC, ATF3, ATIC, TMX2, CARS1, NARS1, RPP30, RPL18, NUCLEOLIN, FH, ARPC1A, APEX1, DDX56, FTL, NIT2, TRBC1, RPL13AP6, BEX1, PSMD8, GGNBP2,
SNRPB, FAM111A, KPNB1, PSME2, ENSA, FAM162A, MCM3, POLR2J, CIAO2B, SHQ1, PABPC3, LONP1, IDH2, RPL11, EIF5, ATF4, TALDO1, ENO2, MRPS33, NME1, IER2, CARHSP1, NAE1, SH3BGRL3, MRPL34,
HINT1, ATP6V1G1, CPSF6, DOCK2, CUTA, NME4, NELFE, TARS1, MLST8, PSMC5, TRIB3, EIF6, SARS1, ALDH18A1, RAB8A, NDUFAF3, ALDOA, SERINC5, SEM1, MLH1, SSR2, HNRNPU, UQCRH, INSIG1, TRIM28,
NOLC1, OAZ1, MZT2A, NUP93, EMG1, MEA1, NDUFA13, COX8A, JUND, MARS1, RNF187, SUPT16H, PGAM1, METTL9, STRAP, MSMO1, TMEM248, HAX1, FTH1, RPL10A, BEX3, EXOSC8, CCT8, DLD, PSMD6,
TBCB, PCBP1, CHCHD2, PPP2R2A, ODC1, PPP2CA, ME2, PCBP2, TTC19, TBCA, RPLP0P6, AKR1A1, SLIRP, PSMD14, AIFM1, LSM7, SOX4, NME1-NME2, RAB5IF, RPL19, RUVBL2, PPT1, PGD, VCP, SSRP1,
AARS1, PHGDH, ASNS, BCAP31, EIF3I, RPL18AP3, CLNS1A, PFN1, EIF4H, RACK1, UQCRQ, PPP6C, TRIP12, TIMM10, BMS1, CSNK2B, ASPM, RPS11, MRPL17, GLRX5, NUP107, BOLA2, PPP1CC, ID1, RPS7,
SNRPD2, ARPC3, RPL23, EDEM1, RPL35, CYFIP2, POLR2F, NHP2, MCTS1, POLR2G, MYBL2, SLC3A2, TUBA1A, UBE2S, FDFT1, RPL7A, H1-10, RPL30, ACD, AKR1B1, FAU, PSMB10, PSMD1, CCT7, ADA,
EIF4A2, RPL32, OLA1, TSPAN7, BABAM1, PSME1, PITPNB, XRCC6, PSMA5, PSMB4, COQ9, DAP3, DRG1, COX7A2, SCCPDH, STOML2, PA2G4, H2AZ2, BANF1, ARCN1, SHMT2, PEF1, PCNP, EIF3D, FBL,
NSD2, COMMD3, PSAP, XRCC5, AP2M1, SNRPF, BRD2, POMP, TRAC, DROSHA, RPS21, ADAR, PTDSS1, PELI2, VPS51, EIF3H, TRAJ17, U2AF1, CDC20, CCNI, RPS9

Down-regulated or lower (204):
MORF4L1, PBK, HNRNPA2B1, XPO1, CALM2, MT1H, NACA4P, HUWE1, EEF1A1P9, HMGN2, CCNA2, DDX5, ACTL6A, RPL7, RPS3A, PPP2R1A, RPL22, SRRD, GTF2A2, TXNDC9, ARL5A, RTRAF, NAP1L1, NUCB2, PRDX1,
SEC61B, WDR82, WDR83OS, HIRA, FAM53B, HNRNPA1, HMGB1, HMGN1, DEK, TMSB4X, CYRIB, RPS18, H3P6, TOMM6, MAL, CAPZA1, HIF1A, GOT2, RAG1, MATR3, PCLAF, IFI16, NDUFAB1, RPSA, TPT1,
SLC25A5, RPL39, ATP5MC3, LDHB, HNRNPK, APH1A, LDHA, CCT4, RPL37A, NEK7, CTCFL, USP14, BTF3, KIF18B, RACGAP1, RPS17, CHORDC1, ISOC1, RPL13, SUMO4, CCNH, GPX1, HSPA5, ATP5F1E, ARF5,
MT1X, DPM1, ATP5MG, PTMAP5, EEF1G, RPL13A, HSP90AA1, PABPC4, RPS20, TCF7, TIMM8B, RPS2, GLO1, SACM1L, EIF4A1, SERBP1, TMEM14B, RPS27A, EIF1B, HMGB2, NPTN, TAGLN2, RPIA, SRP14, RPS13,
CD3G, COPS5, DPH5, MORF4L2, MTHFD1, ARPC5, UBA5, CFL1, EEF1B2, FAM3C, PSMB2, MRPS18B, UQCR10, TNFAIP8, NUP153, RPS23, SRP9, CRY1, EEF1A1, TUBA1B, YWHAQ, SNX3, H2AZ1, MAT2B, HLTF,
RPS6, MAD2L1, PTTG1, DCTPP1, TUBB4B, SEH1L, NIPSNAP2, MZB1, CDK2AP1, RPS27, ERH, TOP2B, RPS15A, CBX3, NACA, HSP90AB1, RPLP0, RPL37, PPIA, PTGES3, ZWINT, PSMA1, GAPDH, RPL4, TMX1,
DLEU2L, MT2A, UBA2, KTN1, PARK7, DNAAF5, NETO2, CD53, RPL36, ISCU, CD1D, RPL9, HNRNPA1P10, PDIA3, RPL23A, RBBP7, GGH, NOP56, RPL3, C19orf53, PMS2P1, CTNNB1, ACTB, VAPA, KPNA2,
PDCD10, RPL10, SUMO2, SELENOW, UBB, CHCHD3, ATP5MF, PRELID3B, PDGFC, TUBA1C, C1QBP, RPS26, PFN2, ARHGDIB, ACTG1, SNRPB2, RLIM, NDUFS3, GAR1, SMG1P5, MYL12A, TUBB3, NDUFA9, SEPTIN2, DAZAP2,
TRMT5, DAD1, TFRC, GIT1
